Organism: Homo sapiens
Source: Enrichr library LINCS L1000 Chem Pert
Set type: genes differentially expressed after treatment with a drug or compound
Resource: https://clue.io/

Up-regulated or higher (6):
- TXNIP (thioredoxin interacting protein)
- IGFBP7 (insulin like growth factor binding protein 7)
- CKAP4 (cytoskeleton associated protein 4)
- LAMC1 (laminin subunit gamma 1)
- LIMCH1 (LIM and calponin homology domains 1)
- HOXC6 (homeobox C6)

Down-regulated or lower (32):
AQP9, ATF3, BID, CCND1, CHN1, COL11A1, COL6A2, CRABP1, CXCL8, DUSP4, EGR1, EGR3, F2RL1, FAS, FOSL1, GAL, GEM, GSTT1, HBEGF, IER3, KLK10, MAFF, MYC, PI3, PLAUR,
PRKAR2B, RND3, SLC2A10, SMCO4, SORD, TMEM176B, TRD

Set: LJP005 BT20 3H-trametinib-1.11
